GLB1
Homo sapiens, Harmonizome dataset LINCS L1000 CMAP CRISPR Knockout Consensus Signatures

galactosidase, beta 1. This gene encodes beta-galactosidase-1, a lysosomal enzyme that hydrolyzes the terminal beta-galactose from ganglioside substrates and other glycoconjugates. Defects in this gene are the cause of GM1-gangliosidosis and Morquio B syndrome. Multiple transcript variants encoding different isoforms have been found for this gene. [provided by RefSeq, Oct 2008] (NCBI Entrez Gene Database, 2720)

Link: https://ncbi.nlm.nih.gov/gene/2720
Set type: gene perturbation
Association: gene-gene associations by differential expression of gene A following perturbation of gene B
Measurement: gene expression by L1000 assay

Increased expression (250):
TMEM176A, TMEM176B, CXCL14, PLAT, PLIN2, GNAS, RGS1, ARID4A, LGALS1, BBOX1, RGS5, POSTN, CAPN3, CD93, MNAT1, TYRP1, RGS10, PDLIM3, BCHE, GATM, CAPN6, SAMSN1, OXA1L, CD36, ASCL1,
SPARC, ANXA6, GALNT6, TFF3, A2M, ARHGDIB, ITM2A, THBS4, RGS4, TNC, NIBAN1, ENPEP, MCAM, SCD, HEY1, TCN1, OXTR, MSX1, AK4, COPS7A, C1orf54, ACTG2, SCGB2A2, MPDZ, CDH1,
CNTN1, GGH, GPR183, SLC4A4, AKT3, PLA1A, ENO2, CDH3, RASSF2, PITX3, ENTPD1, IGFBP2, ARMCX1, TNFSF10, FGF1, NOX4, NID1, PLXDC1, NCALD, CST7, LAMP5, TPPP3, GPR65, CX3CR1, ARHGEF6,
DPYS, SLC6A1, NES, AQP9, ARG1, CENPE, PHLDA1, ACTA2, LRRC17, BAG3, ANK2, LORICRIN, ARMCX6, PADI2, ATXN1, RET, SALL1, LCP2, GYG1, STAB1, LY86, ST3GAL6, IFIT1, HSPA2, PODXL,
CX3CL1, RNF167, UCP2, SPARCL1, TFF1, S100A11, CRYL1, SLC2A4RG, HILPDA, SLC2A3, BHMT, PTPRD, RTN2, FABP7, ALOX5AP, CXCL12, HCLS1, IGFBP5, F2R, CPVL, SERPINA1, PDZK1, GALC, TGFB1I1, SLC25A13,
DAAM1, LDB2, SYT11, TCIM, ADAM19, LSM5, KCNJ16, LTF, OLFM1, MYBPC1, LMO2, JMJD6, VCAN, GATA3, DSG1, PLPPR4, PGF, GBE1, HSPB1, CD300A, PNMA2, CD53, MAP4K4, KRT1, ACAT2,
AOC1, MYL6B, LDB3, ADAM8, ZIC1, SFRP1, ADAMTS5, LRIG1, CD302, DDX11, MPPED2, HSPB8, MLPH, CCP110, HCK, CTSV, KLK6, ACTN1, NR2F2, TPI1, RIN2, BDH2, ARHGAP26, LOXL2, ARMCX2,
STC1, STXBP6, IGFBP4, UPB1, TSPAN12, IL33, EDNRB, ITGA4, FNBP1, PCYOX1L, ELK3, IFITM3, THBD, PBLD, CRABP1, GMFG, PAMR1, EEF1D, CHRNA1, NKG7, RETREG1, CYTL1, CDC14B, TNFRSF1B, DCHS1,
PLN, MYRIP, LGALS3BP, KRT2, IFITM2, PMEL, PTEN, MYLK, GPSM3, LAPTM5, HSDL2, SELL, SHOX2, TRIB2, LILRA2, HAUS4, TNIP1, RFTN1, WFDC2, MECOM, ALDH8A1, MTMR11, FLT1, TRIP6, FLNC,
ELAPOR1, CEP15, SLC2A10, MSRB2, SELPLG, DOK5, SLC47A1, RUNX3, PIP4K2A, ADGRF5, ZMYM2, FCER1G, TAPBP, CNN1, SPRY4, VPS35, RPL36AL, ENO3, CFI, CDH2, DLK1, F12, CNPY3, DPH5, HAL

Decreased expression (247):
MAP7, ID1, CEACAM6, KRT19, PERP, AKR1C2, CD40, AKR1C1, SLC38A1, AKR1C3, HPGD, SELENOP, EIF5A, COL11A1, NBPF10, DSP, PPL, AGPAT5, PHACTR2, TPD52L1, SIK1, FZD5, GPNMB, AIM2, ODC1,
NR4A2, SLC26A2, SSBP2, AUTS2, PRKCZ, FBXO21, ARNT2, CD38, SLC38A2, ANXA4, ZNF331, ANGPT1, CXCL11, DCN, BIK, SERINC5, KYNU, ADIRF, IL18, EIF2S3, FADS3, GLS, CLDN1, ALDH3A2, MCOLN1,
POLR2D, IGFBP6, NEAT1, RND3, HACD3, ITPR3, DNM1L, CHAC1, TOX3, H2BC5, CREB1, LUM, PRSS21, VAMP8, FGFR2, MALL, NDNF, KLF5, MN1, H1-2, OGT, STK26, GCNT3, DLX2, APOH,
MOCOS, IL1R1, ASNS, DDX3X, CD52, TMPRSS2, OSBPL10, TRAM1, HACD2, CXCL13, BSG, GPX2, SC5D, SEMA3C, BCL2L1, TSPAN13, FOSB, SEL1L3, APOA1, ZNF665, CXCL9, SRSF10, ALDH5A1, NLRP2, ZMIZ1,
KMT5B, MAGEA3, GRWD1, MARCHF6, CASP2, FGG, KRT18, H2BC12, SLC16A1, ABCC1, ZNF117, SIRT3, TMEM106B, GNA11, ST6GALNAC5, BTG2, STIP1, SCARB2, TARS1, HBD, CLU, MED17, EIF5, MEST, CADM1,
TGFB1, ADARB1, WTAP, EGR1, DHRS2, CD2AP, MTCL1, GOLGA8A, NPTX1, POU2AF1, COL4A3, NOTCH2, INAVA, ADAM10, LRRC15, PIK3CA, YAP1, SPINK2, PSMF1, CCDC86, FOXF2, ITGA6, MBOAT2, DUSP1, PON3,
CEMIP, GPRC5A, ZNF91, CRISP3, MARCHF8, PTP4A1, AKAP8, MCL1, CREB3L2, WT1, TMEM259, COBLL1, STT3A, PMM2, ITPR1, PLA2G4A, DDIT3, PLXNB2, C1orf116, HSD17B2, AVPI1, CARMIL1, RAB8A, SRD5A1, GUSBP3,
CDA, KRAS, FTH1, HS2ST1, PRELP, G3BP1, SLC30A1, RC3H2, CYP4B1, PPP4R3A, MGAT4B, EIF4G1, LGR4, CDIPT, CD46, TMEM50B, TPM4, PPP2CB, PON2, ETFB, TCTA, MYO5C, RHOD, ASS1, GCLC,
FEZ1, MAN1A1, ARL4A, SCGB1A1, GSPT1, NXN, TMEM43, XK, SLPI, TBL1XR1, HBB, CLGN, APOB, ABHD3, CIAO3, TRIB1, FBLN1, ST6GAL1, TENT4A, MAP3K5, GAPDH, SINHCAF, DHCR24, SLC6A15, IDO1,
ID4, TMEM165, S100A8, FUCA1, TAX1BP3, TPSAB1, GPATCH8, IRS1, CFD, RBM38, ARHGEF12, PLEKHM1, CAMSAP2, NIT1, PKP2, PDXDC1, ADAMDEC1, DSC2, PPP3CA, CHIC2, BRD1, COL4A6
